# CPC008 A375 6H-BRD-K01896723-10.0

Organism: Homo sapiens
Source: Enrichr library LINCS L1000 Chem Pert
Set type: genes differentially expressed after treatment with a drug or compound
Resource: https://clue.io/

Up-regulated or higher (68):
ACKR4, ADAMTS7, ADCK2, AFF1, APOA1, ARHGAP19, ATP6V0A2, ATXN2L, AVP, C6orf62, CALU, CAPN10, CARMIL1, CBLL1, CCNC, CCND2, CD164, CDKL3, CLCNKB, DECR2, DLEC1, DNASE2, DRD1, DYNC1LI2, ETF1,
FAIM, HEATR1, HEMK1, HSPG2, IFNGR1, IL16, ITGA2, ITGB3, KIF18B, L1CAM, LAP3, LARP1, MAPKBP1, NEU2, NPAS2, NPBWR2, NPHP4, NR2F6, NR3C1, NR3C2, NR4A3, NRF1, OPRM1, PMP22, PMPCA,
PNLIPRP2, RETREG2, RIPOR1, RNH1, RREB1, RRN3, SMNDC1, ST3GAL6, SYNRG, TAF1A, TANK, TG, UBQLN2, UTP14A, XK, ZBTB24, ZNF148, ZNF493

Down-regulated or lower (100):
ABCF1, AIF1, ALDH3B2, AMACR, AMDHD2, ANKHD1, ANXA5, ARHGAP25, ARHGAP28, ARHGEF4, ARSL, AVPR1A, BCL6, BHLHE40, BSPRY, CALM1, CAPZB, CASP10, CASP3, CASP6, CCND3, CCT6B, CCT8, CD6, CDHR1,
CGGBP1, CHI3L1, CHIC2, CHRNG, CLPTM1, CMKLR1, COPS7A, CSNK1A1, CTBS, CYBB, CYLD, CYP27B1, DCAF8, DEPDC5, DMAC2L, DNAJA3, DPP6, DYNC1I1, EED, EGFR, EIF2B1, EIF2B2, ERAP1, ESPL1, EVL,
EXTL3, FAM162A, FAM186A, FAR2, FAT1, FCRL2, FKBP4, FKSG49, FLNB, FOLH1, FOXG1, FTCD, FUBP3, GABRE, GAD1, GDNF, GFER, HIF1AN, HROB, HS3ST1, ICAM1, INPP1, JADE2, KHDC4, KIF14,
KLF9, KLHL21, LINC00652, LIPA, MAP2K5, NOSIP, NPEPL1, NREP, NTRK2, PHGDH, PPP1R17, RALA, RHOV, RPN1, SESN1, SFN, SH3BP5, SLF2, SMIM2, SPDL1, STAT3, STAT5B, TMCO1, TSPAN3, ZNF586
